SNUPN
Homo sapiens, Harmonizome dataset LINCS L1000 CMAP CRISPR Knockout Consensus Signatures

snurportin 1. The nuclear import of the spliceosomal snRNPs U1, U2, U4 and U5, is dependent on the presence of a complex nuclear localization signal. The latter is composed of the 5'-2,2,7-terminal trimethylguanosine (m3G) cap structure of the U snRNA and the Sm core domain. The protein encoded by this gene interacts specifically with m3G-cap and functions as an snRNP-specific nuclear import receptor. Alternatively spliced transcript variants encoding the same protein have been identified for this gene. [provided by RefSeq, Jul 2008] (NCBI Entrez Gene Database, 10073)

Link: https://ncbi.nlm.nih.gov/gene/10073
Set type: gene perturbation
Association: gene-gene associations by differential expression of gene A following perturbation of gene B
Measurement: gene expression by L1000 assay

Increased expression (250):
CA2 PUF60 EIF1AY FABP7 USP7 HBB RPS4Y1 ARG1 CASP2 KDM5D RPS5 LTF ZDHHC6 EIF5A CLU GCA CHEK2 DNAJA3 NRN1 CD200 CXCL12 CSTA GSTO1 UGT2B28 MNDA
CRIP2 PLN MBD1 HNRNPL SELENOP TYRP1 EREG IGFBP2 PLP1 CPVL PAK1 FGF13 GPM6B CCNA2 KHDRBS3 KLK6 SLC16A1 RNASE6 NTS MAGT1 HP FAR2 DNASE1L3 MSMO1 ID4
CST3 VCAM1 KCNE4 GATM STEAP1 AP1S2 DCK TMEM38B SELL POLG2 LSM2 P2RY14 GAPDH BCL11A GGH CYC1 C8orf33 NUSAP1 MAD2L1 LANCL1 S100A8 AK4 CPA3 ESD FCER1A
HAL APOC2 PTH2R DHCR7 FOXG1 CARHSP1 DOK5 OIP5 ATP5F1C MAT2B UGP2 GEMIN2 FTO SPTSSA BIRC5 GIMAP6 RPA3 TSPAN7 GCK FABP1 RBBP4 RAB32 GPM6A TRMT2B GLUL
SNRPB PSMA6 ZBTB18 CASP1 SKP1 CCNB1IP1 RSL1D1 ASF1A ARPC5 CD99 AKR1B10 GIMAP4 CHCHD7 SPINK5 ALCAM ABCB4 HAT1 COMMD10 ACTB UBE2N CD36 ARPP19 CLEC4A RNASE2 PBK
ASH2L CYB5A RCN2 GARS1 PSMB3 CYBB CTNNB1 SPARCL1 CLDND1 MS4A4A CFH FGFR1 CD2 DNTT QRSL1 DHTKD1 SOX9 LGALS2 PADI2 CSRP3 H1-0 PAH GINS1 H2AX NSL1
RBM3 GPR37 PSRC1 SUB1 HBD DSC1 ACP6 TMSB15A PRDX3 TAF9B ACAT2 CALML5 APEX1 DDX3Y OXSM HMMR ANG EIF4EBP1 GLO1 LUM PECR AGT DLGAP5 PPID SORD
SSR3 HILPDA ALDH1A2 ENPP2 SELENOT PEX2 ATP6V1B2 AKR1C3 ELP5 AGPAT5 PPA2 NDUFAB1 CETN2 UGT2A3 THY1 SRD5A1 TUBB2A HPF1 MPO TOMM22 EIF2S3 FZD6 ZNF24 GK3 PUM2
NDUFC1 PIPOX MARCHF1 LDB2 GET3 NHS SST TPM4 ITGAE FBXO5 NUDT21 PSPH GATC TMX1 NQO1 MRPL19 CNOT7 PIGC CXCL14 HPGD SPC25 TMOD1 EFCAB11 AQP9 PTPRZ1
HADHA SRSF1 NEK2 CDK1 NEIL3 LSM1 CDKAL1 PDSS1 CCNE2 VBP1 MRPS18B GNB1 PEX3 FAM171A1 APOBEC3G EIF3I UBE2V2 SPARC MRPL42 FGL2 POLE2 ASF1B RPP30 CHMP2B LORICRIN

Decreased expression (249):
TFPI2, XIC, MGLL, BASP1, LAMB1, AMIGO2, PEG10, SIK1, G0S2, HSPA1A, KRT19, GOLGA8A, ISG15, IER5, NXN, GNAS, RHOBTB3, ASS1, RFTN1, KCNJ16, THBS4, KRT7, HIP1R, CXCL8, SPATA20,
NEAT1, MIR22HG, GPRC5A, NFATC3, CNTN1, GADD45A, COL16A1, SAMD4A, PROM1, PLXNB2, ZNF83, GOLGA8H, FN1, HMOX1, EPS8L2, DUSP5, TIMM22, CCN2, SYNGR3, HOXC6, TRPM4, AMOTL2, ABHD2, JAK1, PFKFB3,
SCPEP1, FAM50A, CRISP3, IRS1, PLAAT3, STS, RND3, IGF2BP3, NT5E, NEFH, MKNK2, HSPB8, PARP12, CD55, MYO6, SGK1, DOCK9, MX1, ADCY1, IGSF3, TAOK3, PLXNA1, P3H2, ANXA1, PLEKHM1,
CACNA1D, KRT17, FTH1, SLC2A6, TSPAN1, PDGFC, MVP, LAMC2, TIMP1, SLC39A8, TM4SF1, S100A11, CSAD, MMP1, APOD, AKAP9, TFF1, RTN2, RAB9A, KRT14, GALC, PTPN13, PIEZO1, KRT8, CUX1,
EGFL6, LAMB3, SFRP1, VNN1, SCGB2A1, PERP, MXRA5, FLRT3, POSTN, S100A10, FZD2, VTCN1, WWC1, COLEC12, PELI1, COL7A1, DYNLL1, PXDC1, CDV3, CDH3, LIMCH1, TACSTD2, CDA, ADM, MICAL1,
ARHGAP29, SOX4, SLC38A1, IRS2, ZNF185, FADS3, BTG2, PILRB, DDX3X, NBPF10, ACADVL, CARD10, LAMA5, GBP2, MLLT3, WLS, ECM1, BCAR3, LIMA1, MAOA, SIDT2, INHBA, HSPA6, FHL2, ZDHHC11,
GSTM3, SERPINH1, VCL, TRIM29, PNMA8A, LPCAT1, CLIP2, L1CAM, IGF1R, CA10, TGFBR3, VPS13C, VAMP8, FXR1, AHNAK, PAPSS2, LOXL2, SLC1A1, DPP4, AQP3, OSR2, COL15A1, TMPRSS2, NINL, USP32P2,
PEG3, FNDC3B, DDAH1, CDKN1A, MAGEA3, STX4, PDZD2, TUFT1, TGFA, PABPC4, RHBDF1, NVL, STAT6, HBEGF, EEF1A2, LYN, PUDP, AGRN, IFIT1, SERPINE1, EDNRA, CHGB, WSB1, KLF10, FBN2,
IGF2R, TTC39A, ELF4, CTSD, DEGS1, EHD3, IKBKE, NID2, SNF8, ARHGEF40, SGCG, WIPI1, ADGRL2, IFI27, SLC35D1, CA12, H2BC12, FKBP11, ASAP2, UPF3B, ADCY9, TRANK1, PLLP, TACC2, SWAP70,
SFN, ZC3H12A, NR4A1, SCGB2A2, CD63, CLTB, STAT1, PPFIBP2, ZSWIM8, AP3D1, NSUN5P1, FHOD3, NAV2, VAMP1, MT1X, TPCN1, ZNF331, CD70, GAS1, TPM1, SLC31A2, PLK2, FLII, RIN2
